# A549 DIVALPROEX SODIUM 10NM 72H

Organism: Homo sapiens
Source: Enrichr library Sciplex Drug Perturbation Signatures 2025
Set type: genes differentially expressed after treatment with a drug or compound
Resource: https://jaspar.elixir.no/

Up-regulated or higher (500):
AARS1, ABCC1, ABCC3, ABCC4, ABCD3, ABHD2, ABLIM1, ACOT9, ADAM9, AFF1, AGO3, AK1, AKAP10, AKAP12, AKIRIN1, AKT3, ALCAM, ALG13, ALPK2, ANK3, ANKIB1, ANKRD13D, ANKRD17, ANKS1A, AP1G1,
AP1S3, AP2B1, APIP, APP, ARF4, ARHGAP17, ARHGAP18, ARHGAP26, ARHGAP44, ARHGEF12, ARHGEF28, ARHGEF3, ARID2, ARIH1, ARRDC2, ASPH, ATOSA, ATP6V1A, ATP6V1C1, ATXN10, ATXN3, AUTS2, AVL9, BAZ2B, BCAS1,
BCAS3, BHLHE40, BICD1, BIRC6, BMERB1, BMPR1B, BMPR2, BNIP2, BNIP3L, C1D, C1RL, CA12, CACNA1D, CACNA2D1, CADM2, CAMKMT, CAPZA1, CARS1, CBFA2T2, CCDC40, CCDC91, CD55, CD99L2, CDH17, CDR2L,
CEACAM1, CEMIP2, CERS6, CHGB, CLIP2, CLIP4, CLMN, CLNS1A, CLSTN1, CLTA, CLU, CNKSR3, CNNM1, CNOT10, CNTN1, CNTNAP3B, COBL, COG5, COL4A5, COL5A2, CPLANE1, CSGALNACT1, CSNK1D, CST1, CSTPP1,
CTNND1, CTSL, CUEDC1, CUL3, CYB5B, CYP24A1, CYSTM1, DAPK1, DCAF1, DCAF6, DCP1A, DENND4A, DLG1, DLGAP4, DNAAF9, DNPEP, DOCK11, DOCK4, DOCK9, DPP8, DPY19L1, DSCAML1, DSTN, DUSP5, DYNC1LI2,
DYRK1A, ECHDC2, EDN1, EEF2, EFCAB6, EHBP1, ELL2, ELOF1, ENOSF1, EPB41, EPB41L4A, EPHX1, EPS8, ERC1, ERN1, ERRFI1, ESYT2, ETF1, ETV4, EVA1C, EXOC4, EXOC6, EZR, FAM107B, FAM177A1,
FAM234A, FBXL20, FBXO17, FBXO34, FBXO9, FBXW7, FCGBP, FGA, FGG, FHIT, FN1, FNDC3A, FOSL1, FOXJ3, FOXK1, FOXO1, FYCO1, GALM, GALNT10, GAREM1, GARRE1, GATAD2B, GCC2, GCNT2, GDF15,
GINM1, GLIS3, GNB1, GOLGA2, GOLGB1, GOSR1, GPCPD1, GPRC5A, GRAMD1A, GRSF1, GTF3C2, GULP1, HDAC8, HEATR5A, HEATR5B, HERPUD2, HGD, HIF1A, HM13, HMGCS1, HOMER2, HOOK3, HPGD, HSPA9, ICE2,
IGF2BP3, IGSF11, IL17RA, IL18, IMMP1L, IMPA1, INO80D, IP6K2, IQGAP2, IRS2, ITGAV, ITGB4, ITGB5, JADE1, JDP2, JMJD1C, JUP, KANK1, KDM5B, KIAA0319L, KIAA1671, KIDINS220, KIF13A, KIFC3, KLF7,
KLHL23, KLHL28, KLHL5, KMT5B, KYAT1, LARP1B, LIMCH1, LITAF, LOC102724023, LPGAT1, LRMDA, LRRC36, LTBR, MACF1, MACROD2, MAGI2, MAP3K10, MAP4, MAP4K4, MARF1, MCPH1, MEF2A, MEF2D, METTL15, METTL6,
MFHAS1, MGA, MGAT5, MIA3, MKLN1, MLPH, MMAB, MORF4L1, MORF4L2, MPP3, MTHFD1L, MTM1, MTX2, MUC5B, MYADM, MYO1D, MYO1E, MYO6, MYO9A, MZF1, N4BP2L2, NAA35, NAMPT, NBEAL1, NBR1,
NCOA3, NCOA6, NCOA7, NEB, NEBL, NECTIN2, NEDD4L, NEK9, NEO1, NETO2, NFAT5, NFE2L2, NHSL1, NKTR, NOSTRIN, NPAS2, NPRL3, NR1D2, NR3C1, NR4A1, NR4A2, NR4A3, NR6A1, NRG1, NSUN6,
NT5C2, NTMT1, NUBPL, NUMB, NUP160, OGA, OGT, OPHN1, PABPC1, PACS1, PAFAH1B1, PAPPA, PAQR5, PARP6, PATJ, PAWR, PCDH9, PCNX2, PDCD10, PDE7A, PDE8A, PDIA5, PDS5A, PDXDC1, PER2,
PERP, PGRMC2, PHF14, PHKA1, PHYKPL, PICALM, PIKFYVE, PITPNA, PKP4, PLA2R1, PLAUR, PLCB4, PLCXD3, PLD3, PLD5, PLEKHH2, PLEKHM1, PLIN4, PNISR, POC1B, PON2, PON3, PPARA, PPIL2, PPM1D,
PPP2R5C, PPP6R2, PRG2, PRPF3, PRPF8, PTBP3, PTGS2, PTP4A2, PTPN12, PTPRF, PTPRK, PTPRM, R3HDM2, RAB1A, RALGAPA1, RAP1B, RBM39, RBPJ, RBPMS, RCOR1, RERE, RFK, RHPN2, RIOK3, RNF130,
RNF145, RORA, RPAP2, RPL12, RPL13A, RPS18, RPS6KA3, RPS8, RRBP1, RSPRY1, SATB2, SCFD1, SDCCAG8, SEC31A, SEC62, SEC63, SEL1L3, SELENOS, SERPINB1, SETBP1, SETX, SEZ6L2, SHANK2, SHLD1, SHLD2,
SHTN1, SIAH2, SIK3, SKIL, SLC20A1, SLC23A1, SLC25A21, SLC25A37, SLC35F5, SLC38A2, SLC7A11, SMOC1, SMOX, SMURF2, SND1, SNRNP70, SOS2, SPAG9, SPATA6L, SPG11, SPPL3, SPRED1, SPRED2, SREBF2, SSBP1,
ST6GAL2, STAT3, STK24, SUSD1, SVIL, SYAP1, SYCP2, SYT1, TACC2, TAF13, TAF15, TANC2, TAOK3, TARBP1, TBC1D8, TENT2, TFPI, TGFBI, TGIF1, THSD4, THSD7A, TIPARP, TLE1, TM4SF20, TMC5,
TMED3, TMEM164, TMEM248, TMEM41B, TMOD3, TNFRSF10B, TNFSF15, TNPO1, TPM1, TPM4, TPT1, TRA2A, TRIO, TRMU, TRPC4AP, TRRAP, TTC3, TTLL10, TXNRD1, UACA, UBE3D, ULK1, ULK4, UNC5D, USP33,
USP53, USP9X, UTY, VASP, VMP1, VPS53, VPS54, VTI1A, WDFY1, WDFY2, WDR45B, WWC3, XIAP, YAP1, YIPF4, YLPM1, YME1L1, YWHAZ, ZBTB20, ZBTB35, ZCCHC7, ZEB1, ZNF207, ZNF609, ZNF644

Down-regulated or lower (500):
SBF2, TAF2, CEP128, PHF21A, S100A10, LDHB, BOD1L1, RPLP1, IMMP2L, EYA4, ALDH7A1, MRPL13, TAX1BP1, USP22, H4C3, NUP205, SLC22A3, ACACA, ASAP1, NQO1, ATP9A, KMT2A, RPL32, SLC1A5, ALDH1A1,
NCAPG2, NFATC3, TESC, ELF2, ACIN1, AKR1C1, BSG, FADS2, ASPM, RAD9A, LGR4, RBMX, GIPC1, OST4, RAB10, TAOK1, SMARCC1, HMMR, PFN1, KIF4A, POFUT3, ATP6V0A1, CALU, GBE1, CENPK,
ADAM17, HELLS, NAA15, UBE3C, RBM47, CEP152, SERTAD2, CLPTM1, C1QBP, KRT8, PLXND1, NCOA2, KIF18B, CGGBP1, CYBA, LMNB1, BLM, AKR1C3, SNRPB, KTN1, ATP2B1, PTMA, QRICH1, GPBP1, UTP4,
CDC42SE2, LPP, JAK1, DSPP, NAP1L1, PRRC2B, SH3KBP1, RNF168, ACTG1, TBC1D22A, DIAPH3, PRR14L, CCDC138, TANGO6, UHRF2, PCDHB16, LGALS3BP, UBR5, VCP, TUBA1B, ZC3H3, STRN, COX8A, PRELID2, SPTAN1,
CEP55, GTF2F2, CENPP, CAPZB, DDRGK1, KDM2A, NOL10, TUBG1, RBL1, MPHOSPH8, BASP1, FANCA, AAK1, TMCC1, TRIM28, POTEF, ABCC2, ATXN2, BRAF, PCBD2, RAB33B, ZMYND8, TUBB, EMC7, UBE2D2,
RBM15, CSE1L, KNTC1, FASN, NOP56, WNK1, ANXA2, GPC6, RABL6, UBC, CCDC88A, MASTL, CLSPN, HNRNPR, ENO1, UGDH, DCAF7, CENPF, AKR1C2, ZSWIM6, YWHAE, STK32B, KRT81, FGD6, PKM,
WWC1, TKT, FTL, RABGAP1L, FAT1, PSD3, SLC7A1, ACTN4, PLOD2, KRT7, FXYD5, KMT2E, MTDH, PCYOX1, DHDDS, ATAD2, RPL8, TMSB10, EMP2, GTF2I, ZRANB3, SYNE2, HSPB1, RASSF3, FTO,
NRCAM, CDK19, PRKCSH, IQGAP1, RPL7L1, VEZT, RPL35, BMS1, AGO2, RPL36, RPLP2, ADGRE5, EGLN1, DROSHA, RNGTT, SLC7A5, KPNB1, INPP4B, ARFGEF2, CAPNS1, GATA3, G3BP2, CDC27, STIL, PUM2,
WDR27, STAU2, POLR1A, RPH3AL, SMCHD1, LLGL2, GPATCH8, TPX2, MON2, MPDU1, EPC1, PROC, WDR62, SCAF11, PRR11, MYL6, MAP2K5, EIF3A, NHP2, FANCI, LMNA, UBE4A, NRIP1, ANKRD11, IARS2,
MUSK, UBE2R2, ASCC1, CAMK1D, BRCA1, PLEKHA7, MAP3K14, KIF21A, KIF20B, VDAC2, ANLN, INTS9, NSD1, BABAM2, SPC25, RTN3, THRAP3, POLK, SREBF1, ITGA6, KIF11, CARD8, SUMF1, PRSS23, ABTB2,
TOP3A, LAMC1, ZZEF1, MZT2B, KLF5, NUP107, KPNA6, DNAJC11, NRP1, TRIP12, ABL2, FTH1, FLNA, ARMC9, MPHOSPH9, CDK5RAP2, PTPN11, TOP2A, UBE2E2, RB1, GIGYF2, ASCC3, SRPK2, PRXL2A, RANBP2,
ARHGAP24, NCAPD2, PSMD1, HSP90AB1, PPM1G, KYNU, SEPTIN9, PLIN3, CALM2, FGD4, CLTC, BLTP2, MSH2, UBE2G1, UGGT1, PHIP, RPL15, POLR2L, COX6A1, PRIM2, FUT8, B4GALT5, RPS2, WWTR1, PHGDH,
SLX4IP, PKN2, PTMS, PTK2, TPR, PPP3CA, ZMYM4, HJURP, RPL27A, GPX2, KIF14, PFKP, USP32, NUCKS1, LNX1, FLNB, COX4I1, SMC4, LRRFIP1, RNF43, COX6B1, OLA1, EEIG1, SYNCRIP, PRC1,
VRK2, MBD5, SGO2, PPP1R12A, SMG6, SINHCAF, DCDC2, SLTM, MAP7, S100A6, XPO1, RSL1D1, LRBA, ANO6, CENPE, PDIA6, ITFG2, CCNI, GTF2IRD1, RNASE1, LAPTM4B, MMS22L, PRKDC, BPTF, FA2H,
DENND1A, CALR, RABEPK, RPL19, TJP1, NPLOC4, UBAP2, CTNNA1, ATP2A2, MGST3, FANCD2, VRK1, EIF5, TPD52, EIF5AL1, EIF4G2, FMN1, ANXA1, ZWILCH, DDX56, ACLY, SPTBN1, TMBIM6, FOXP1, LMAN1,
MELK, ANP32A, COPA, HECTD1, MPG, DST, ADNP, SSR4, PTEN, CCND1, CCT7, ATAD5, THADA, CD151, VPS72, CMIP, AP2S1, MYH9, DNAJC1, SGCD, AQR, MED13L, EIF4G1, PLEC, PTGR1,
WWOX, MKI67, GSK3B, KIF18A, PIF1, PLCE1, ERBIN, MLEC, ARSL, ARHGAP11B, ERCC6L2, WAPL, BICC1, RPS29, CCT3, CFDP1, MINK1, MARK3, CEP170, HNRNPU, GDNF, IGF2R, PBX1, SCD, TUBB4B,
SF3B2, FKBP10, ALDH3A1, R3HDM1, BLVRB, KNL1, NCOR2, FOXK2, ATRAID, GAPDH, MTREX, RPS7, COP1, DAG1, PBX3, MCM4, RRM1, LPCAT3, GPHN, ARFGEF1, CCT5, ARID1A, NUP88, SKP1, PRKCE,
HNRNPUL1, AKR1B10, MGST1, CELF1, UBL4A, PSME4, ALDH3A2, COA1, BRIP1, RFX7, TBC1D5, SLC3A2, CALD1, TNFAIP8, ITFG1, PPM1B, RTN4, ZNF398, AHNAK, UBR3, LAMP2, MAN1A2, ATP11B, CDC42BPB, RSPO3,
ERC2, KRT18, SMC3, HSP90AA1, SLC7A7, EFTUD2, SET, CBX5, CDK13, CNIH4, TOPBP1, CTBP2, PHACTR4, GNPDA1, ECT2, ZFC3H1, CENPB, VIM, CHD9, PHF3, TEAD1, NOP58, PCNP, MYO10, PRPF40A
